LJP006 MDAMB231 24H-HG-6-64-01-3.33
Homo sapiens, Enrichr library LINCS L1000 Chem Pert

Set type: genes differentially expressed after treatment with a drug or compound
Resource: https://clue.io/

Up-regulated or higher (97):
PAIP1, FADS2, IDH1, SSPN, DNAJB2, IDI1, PHGDH, TIMP3, SQSTM1, COL11A1, QPRT, NDN, SC5D, DDIT4, HMGCS1, IGFBP5, SULT1A1, PALLD, SNHG14, SNX7, FBN2, FDFT1, PLXND1, PSAT1, COL15A1,
GYG2, SCD, SLC7A7, HACD3, SELENOP, ATP9A, SPRY1, C2CD2, SERPINF1, CBS, GSTM3, TPP1, ST6GALNAC2, INSR, RRAGD, FDPS, ORAI3, PIK3IP1, TNS3, ETFB, ROBO1, IGFBP3, MAPT, ACKR3, CD34,
LCN2, LYZ, ASS1, ME1, LDLR, ITGAV, AHNAK2, GAA, DEPTOR, FADS1, MSMO1, TSC22D3, DHCR7, NIPSNAP1, MXRA5, ADGRG2, DAAM2, DHCR24, GAS1, ABCC3, P4HTM, ITGB4, A2M, BEX3, FOXO4,
ABHD4, TF, C1S, KLHL24, SLC67A1, RHOBTB1, SLC7A11, IL1R1, MATN2, ASNS, KRT19, RPS11, CCPG1, NUPR1, FAM114A1, FBXO2, VAT1, TM7SF2, GSN, SULT1C2, TPD52L1, GPC3

Down-regulated or lower (77):
- USP7 (ubiquitin specific peptidase 7)
- NFE2L3 (NFE2 like bZIP transcription factor 3)
- FEN1 (flap structure-specific endonuclease 1)
- TSPAN5 (tetraspanin 5)
- RANBP1 (RAN binding protein 1)
- ADORA2B (adenosine A2b receptor)
- ODC1 (ornithine decarboxylase 1)
- DONSON (DNA replication fork stabilization factor DONSON)
- HSPH1 (heat shock protein family H (Hsp110) member 1)
- MCM3 (minichromosome maintenance complex component 3)
- SERPINE1 (serpin family E member 1)
- GEM (GTP binding protein overexpressed in skeletal muscle)
- RGS4 (regulator of G protein signaling 4)
- ERAP2 (endoplasmic reticulum aminopeptidase 2)
- EMP3 (epithelial membrane protein 3 (MAM blood group))
- HBEGF (heparin binding EGF like growth factor)
- EIF5A (eukaryotic translation initiation factor 5A)
- DTL (denticleless E3 ubiquitin protein ligase adapter)
- UGCG (UDP-glucose ceramide glucosyltransferase)
- SERTAD2 (SERTA domain containing 2)
- MICAL2 (microtubule associated monooxygenase, calponin and LIM domain containing 2)
- LOXL2 (lysyl oxidase like 2)
- BIRC5 (baculoviral IAP repeat containing 5)
- MAP2K3 (mitogen-activated protein kinase kinase 3)
- UBE2C (ubiquitin conjugating enzyme E2 C)
- STK17A (serine/threonine kinase 17a)
- RFC3 (replication factor C subunit 3)
- FOSL1 (FOS like 1, AP-1 transcription factor subunit)
- IER3 (immediate early response 3)
- MYBL1 (MYB proto-oncogene like 1)
- NET1 (neuroepithelial cell transforming 1)
- PLAUR (plasminogen activator, urokinase receptor)
- GINS1 (GINS complex subunit 1)
- PLK1 (polo like kinase 1)
- SLC43A3 (solute carrier family 43 member 3)
- ANPEP (alanyl aminopeptidase, membrane)
- PHLDA1 (pleckstrin homology like domain family A member 1)
- EREG (epiregulin)
- RFC2 (replication factor C subunit 2)
- CBR3 (carbonyl reductase 3)
- CENPU (centromere protein U)
- TMPO (thymopoietin)
- DBF4 (DBF4-CDC7 kinase regulatory subunit)
- SRGN (serglycin)
- ZWINT (ZW10 interacting kinetochore protein)
- POLE2 (DNA polymerase epsilon 2, accessory subunit)
- UAP1 (UDP-N-acetylglucosamine pyrophosphorylase 1)
- CCL5 (C-C motif chemokine ligand 5)
- ENO1 (enolase 1)
- LMNB1 (lamin B1)
- TMEM158 (transmembrane protein 158)
- DNMBP (dynamin binding protein)
- UBE2S (ubiquitin conjugating enzyme E2 S)
- ARL4C (ARF like GTPase 4C)
- CCND1 (cyclin D1)
- RBBP8 (RB binding protein 8, endonuclease)
- EMP1 (epithelial membrane protein 1)
- ADAM19 (ADAM metallopeptidase domain 19)
- GGH (gamma-glutamyl hydrolase)
- ADRB2 (adrenoceptor beta 2)
- CRIP2 (cysteine rich protein 2)
- SLC16A3 (solute carrier family 16 member 3)
- CCNA2 (cyclin A2)
- EZH2 (enhancer of zeste 2 polycomb repressive complex 2 subunit)
- CDC25A (cell division cycle 25A)
- PCNA (proliferating cell nuclear antigen)
- GINS2 (GINS complex subunit 2)
- EIF1AX (eukaryotic translation initiation factor 1A X-linked)
- F2RL1 (F2R like trypsin receptor 1)
- PMAIP1 (phorbol-12-myristate-13-acetate-induced protein 1)
- PLAC8 (placenta associated 8)
- AXL (AXL receptor tyrosine kinase)
- GLIPR1 (GLI pathogenesis related 1)
- SLC20A1 (solute carrier family 20 member 1)
- HOXB7 (homeobox B7)
- RCAN1 (regulator of calcineurin 1)
- CASP10 (caspase 10)
